Organism: Homo sapiens
Source: Harmonizome dataset Carcinogenome Chemical Perturbation Carcinogenicity Signatures
Set type: small molecule perturbation
Association: gene-small molecule perturbation associations by differential expression of gene following small molecule perturbation
Measurement: gene expression by L1000 assay

Increased expression (59):
CNRIP1, GPER1, ABHD6, SNAP25, ELAVL1, MCUR1, CCNF, DENND2D, CPNE7, TPPP, CD248, PSMD10, PARN, BMS1, NSG2, HNRNPF, TDRD3, FKBP9, SLC17A7, NMI, HS3ST2, PLP1, DLL3, RNF113A, HOXA10,
AFG3L2, DNASE1L3, PRG2, NDUFA7, OSGEPL1, DERA, NEUROD6, CLTA, ADRB3, RPH3AL, PAPPA, COXFA4, OARD1, AGR2, PCSK2, PTPN13, NEK9, ATP6V1B2, RPP25, GGNBP2, CDC123, EIF4A3, ALKBH4, TBCB, SDHD,
ANXA6, NDST4, CACNB2, SYT1, ERCC3, NUP42, GDF2, TSKU, DSTN

Decreased expression (62):
GOLT1B, BID, KRT14, RECQL, MAGI1, MSMO1, ACAA1, WTAP, SGK1, SH3BP5, IFRD2, NRIP1, TESK2, RNF123, CMAS, PYROXD1, APEH, TMEM115, JMJD4, CYB561D2, CHI3L1, MPDU1, SH3BGRL3, TUSC2, SDC2,
NAA10, ELOVL4, TLE4, SOD2, GMPPB, NCLN, SLC25A20, RMDN3, DHCR24, REXO2, ACY1, TMEM214, SOAT2, SLC25A1, TMEM208, DDX11, CNPY3-GNMT, SNAI2, BET1L, LMF2, ATG2A, DACT1, AZGP1, CHST15, ELMO3,
SLC35D1, GCAT, PSKH1, TNFRSF11B, YIPF3, METTL1, DNAJB14, DYNLT1, TMSB15B, CYP4F11, SHFL, C4BPB

Gene set: CRCGN015_MCF10A.TP53.M_24H:I15
toluene diisocyanate 11.31 um perturbation at 24 h in MCF10A.TP53.M (Carcinogenome)
